Gene set: BRD-K11700411
Species: Homo sapiens
Database: Harmonizome dataset LINCS L1000 CMAP Chemical Perturbation Consensus Signatures
Set type: small molecule perturbation
Association: gene-small molecule associations by differential expression of gene following small molecule perturbation
Measurement: gene expression by L1000 assay

Increased expression (233):
MRPL12, FAR2, PLA2G4C, GRPR, MAGED2, NPY6RP, PEG10, NME1, PMVK, FAM76A, ATF6B, PXMP2, RAC3, GPR15, CST6, FRMD4A, OPRPN, PAGE1, ACVRL1, FMO5, TXNL4B, CBX8, F2R, MAB21L1, ASPSCR1,
L1CAM, ITPR2, LAMC3, ELOVL4, EGLN3, ZP2, LGALS13, MAPT, TRAF4, SCIN, FAM163A, ZNF440, LGALS1, PLOD3, SGCE, ARHGDIA, P4HB, CCDC68, PRSS12, PDCD6, NDUFA2, NRBP1, DNAJB2, SNRPF, SP100,
CTNNB1, RHBG, ANGPT2, ZNF573, TNFRSF4, ZNHIT1, TWIST1, GPS1, SLC29A3, INSL6, SNRPN, OSBPL1A, LIMS3, F2RL2, EFCC1, SLC35F6, CDKL3, ZNF343, PSMD8, FASN, HAUS7, OGDH, ANG, SERPINA3, PCBD1,
TMEM208, LAGE3, WNT16, OGFOD3, TUBA1A, VAV2, CSN3, MGMT, ECH1, IFNGR2, TRADD, ADAMTS3, TNFRSF8, CENPX, CBX4, CDSN, MTUS1, VPS53, TEX13B, HPSE2, BCAP29, IFITM3, CNIH4, VDAC2, CETN3,
SIVA1, TBX10, MRPS16, MEG3, ARMC7, ZFP30, ENG, HSPA9, ALX4, CACNB2, EFNA2, ECE1, FHL1, DOCK10, PROCR, ZNF345, DNAH2, FAABTP, CRABP2, CALML5, ZNF614, MXD3, RMND1, GDNF, PCSK6,
STC2, NFKB2, COL19A1, SCN8A, TAS2R13, HTR1A, MBTD1, F2RL3, RAP1GAP2, FGF5, DSC1, MREG, SIRT7, DDX1, ATP6V0B, ORAI2, ZNF221, SPRY4, HSD3B1, PAFAH2, PRMT1, CEP70, GNG13, CAMK4, ZFHX4,
SLC17A4, PIEZO2, ARMC9, CAV1, DPY19L1, HNRNPK, PLD2, NIPSNAP3B, NPPC, ATF6, KLHL1, NREP, LMAN2, FOXD1, TOX, EFNA3, GRIN2C, DAD1, IL17RC, CCL27, SIRT4, MMP27, TBCA, CD34, DIPK2B,
BAALC, TAF7L, DCXR, DUSP21, IRF7, PREX2, HOXA7, CNTFR, JAM2, HSPE1, VIM, CTSC, GDF10, MAP3K12, ISOC2, PHAF1, SPARCL1, KLK15, ARMCX3, NOL12, ARL15, EXOSC5, MC2R, MRPL19, CHODL,
CACNA2D1, MTUS2, HESX1, ACOT8, KCNK7, CDC42, GHR, PRKCE, EPB41L4A, CT55, LCE2B, GNB2, PRKG1, ARHGEF3, RAB31, TMEM259, CEPT1, MRPS12, NBEA, RAB5C, LAPTM4A, TP53AIP1, ARPC1B, COQ8B, CDKN1A,
AGFG2, UCN, TUBB4A, REEP1, EPO, RIMS2, FABP5, NKAIN1

Decreased expression (245):
NEO1, AARS1, LRP8, FOXJ2, RNF8, RRP1B, TNPO2, RAB22A, THADA, ST7, CDK13, BCL2L2, NCAPD3, LRRC47, ABCC10, SIRAL2, GTF2IRD1, RNF111, RXRA, DHRS1, R3HDM1, DHX57, ZNF106, SRPRA, RABGGTA,
GOLGA8A, AOAH, TBL1X, DUSP7, ID4, AREG, QRICH1, CDK12, JAK2, ERLIN2, CASC3, PALB2, GFOD3P, LRRC15, MAN2A2, FASLG, ARHGAP1, BEX3, PHLDB1, TAF4, KMT5B, RTF1, PIK3CD, ZCCHC24, TRAPPC9,
AGO1, MBOAT2, EIF4ENIF1, LARS2, PBRM1, IL7R, CTRL, DYRK2, MAPK14, E2F3, RPL21, SIDT2, SRF, SMARCD1, SLC37A4, RABGAP1, FAM171A1, SSH1, CDK8, UNC119B, GALNT1, RPL41, MAP2K1, C11orf24, GSPT2,
BRD3, NOTCH2, CAMSAP1, JAG1, PRKAR2A, KRT13, USP19, EML3, SLC11A2, POLQ, MCM10, SNPH, COL5A2, TMPRSS11E, OLFM4, DOLK, SLC7A8, ASH2L, TCEAL4, AFG2B, CES1, NDRG3, CPAP, UBE4B, GMEB2,
RBM23, SELENBP1, GCNT1, PIP4K2C, MAGED1, CDC16, NAA60, SETD2, CDC25A, EXOSC10, AUTS2, HIC2, SNAPC5, SORD, DDX42, NLRX1, LPIN2, RRAGA, ESPL1, FBXL4, PDX1, DPF2, MDC1, NUP155, HERC1,
MTMR3, DBF4, CYFIP1, MYH11, MSL1, AVEN, DLGAP1, GPX2, ALOX5, ARHGAP19, SLC22A3, TCL1B, EPHA2, MIOS, FOXO1, EGLN1, IGFALS, C6orf47, PYGL, ESRP2, ZBTB39, TRIM44, KEAP1, RAP2B, NFRKB,
ZC3H14, GALNT3, MTMR1, RESF1, C9orf78, ZEB2, URB2, SRPK1, NPTN, FBLN1, GMEB1, RERGL, TMEM258, RPAP1, CELA2B, ZDHHC7, ITGA2B, STIL, ACTR8, CANT1, ASXL2, ROM1, CNOT1, FAM168A, ZFP64,
SYNRG, NEK4, PLAGL2, TATDN2, RPRD2, AFG3L2, DRAP1, MFN2, PRC1, ZNF646, GATA1, FBXO34, MYCL, INS, SLCO1B3, RNF123, DGLUCY, ALDH3A2, MALT1, CCDC51, HDC, TFF3, IL1RN, AKAP7, SEMA4C,
CCP110, RAPGEFL1, PLN, PGAP3, ATG2A, SNTB2, CHERP, MACROH2A2, RHBDF1, ARID4A, SMG8, SETD1A, SOD3, FPR1, LIMS2, RFPL3, ZBED1, IQCB1, CD38, IQCC, INTS6, NUP133, PARN, CCDC81, BICRAL,
CTRC, RNPS1, EIF4G3, PUM3, USP47, NCOA6, DENND4B, PPP1R1A, NUP107, HOXA1, CDH1, CYTIP, FOCAD, TFDP1, UPF3A, VPS33B, PRKX, MSL3, AURKA, RPS23
